Organism: Homo sapiens
Source: Enrichr library LINCS L1000 Chem Pert
Set type: genes differentially expressed after treatment with a drug or compound
Resource: https://clue.io/

Up-regulated or higher (127):
ZCCHC24, CBX6, CD8A, ATP2B4, MAN2B1, PLAAT3, GPC4, CLIC5, SLC1A4, BHLHE41, EGR1, MAP1B, PTCH1, NUPR1, PBXIP1, MGST3, PLPP3, LY75, ORAI3, GOLM1, SLC11A2, PTN, PFKM, COLEC12, FOXO1,
TNS1, GPX2, MDK, SYT17, EGFL6, SPINK1, ANXA5, CAPN3, TRIM22, GPATCH8, SRPX, A2M, RHOV, SYT11, LPAR1, ERBB2, FZD5, SHTN1, ASS1, PHYH, RCN1, MEIS1, GSN, OLFM4, TP53,
ETV1, HLA-DMA, CCDC92, NPC2, C14orf132, PLPP1, SCNN1A, AVPI1, LGALS3BP, SERINC5, P4HTM, TSPAN31, ASNS, TMED10, SVIL, VAT1, CXCL13, MXRA5, SCUBE2, ADD3, PIK3R1, MVP, ME2, CLCN3, PGGHG,
SIRT3, SEMA5A, PIR, RPS4Y1, LRIG1, HSPA2, LAMB2, PAPSS2, XIST, TXNIP, FIS1, CAMK2N1, RGS1, LCN2, CEBPD, COL11A1, NANS, ADIRF, GAS1, LGALS4, F13A1, H2AC6, NIBAN1, MYO6, PIGB,
TPP1, ATP10B, MXI1, WIPI1, PON2, HLA-DQA1, NACC2, BBLN, SRC, DNAJB2, IDS, SLC67A1, MAGED2, HTATIP2, COL21A1, SERPINB9, NR4A3, PLEKHB1, BTG2, SCCPDH, GPM6B, SPON1, DEPTOR, NIPSNAP1, PRAF2,
FBLN1, SGPL1

Down-regulated or lower (117):
ABCE1 ACAT2 ACSL1 ACTN1 ANXA3 ARL6IP1 ATAD2 AURKB AUTS2 AZGP1 BAG3 BAZ1A BCLAF1 BIRC5 CCNA2 CD36 CDC25A CDC6 CDK1 CENPU CYTL1 DCK DKK1 DPYD DSP
DTL DUSP6 ELK3 ELOVL2 ENC1 EREG FABP7 FCN1 FEN1 FHL1 FOSL1 GCH1 GGH GINS2 H2AZ1 HBEGF HMGA2 HMGB2 HOXC10 HOXC6 HSD17B11 HSPA8 HSPD1 IER3 IGFBP7
IGL IL13RA2 IL1R2 KIF20A KRT6B KRT7 LMNB2 MAD2L1 MAGEA12 MAGEA3 MAGEA6 MCM4 MELK MGLL MYBL2 NEFL NELL2 NRGN NTS PAICS PCLAF PCOLCE2 PDZK1 PHLDA2 PLK1
PLK2 PNP POLE2 POSTN PPAT PRC1 PSD3 PSMA2 PTX3 RACGAP1 RPS11 RRM2 RTN2 S100A12 S100A8 S100A9 SDC2 SERPINA1 SHCBP1 SLC5A6 SMC4 SPINT2 SRP72 SRSF7 STK17A
STMN1 SYNCRIP TACC1 TACC3 TACSTD2 TCP1 TLR4 TMPO TOP2A TPM4 TRIP13 TYMS UAP1 UBE2C USP1 YRDC ZIC1

Gene set: LJP008 A375 24H-dasatinib-10
